# BRD-K31921933

Organism: Homo sapiens
Source: Harmonizome dataset LINCS L1000 CMAP Chemical Perturbation Consensus Signatures
Set type: small molecule perturbation
Association: gene-small molecule associations by differential expression of gene following small molecule perturbation
Measurement: gene expression by L1000 assay

Increased expression (50):
ZDHHC6, DCAF7, GLRX2, DHRS7, ATAD5, CHAT, ECHDC3, TMEM164, PROP1, INTS7, TMEM131, PLCXD1, MYO15A, BAHCC1, WASHC4, R3HDM2, GULP1, KIF18A, HS2ST1, BRD3, TAOK3, VIPR2, VASH2, MAP3K1, GAREM1,
SCN3B, ADCY2, ZNF516, AGMAT, RAPSN, RGS4, RORB, FAIM2, TFAP4, NDUFB2-AS1, EPS15L1, ACSL1, MID1IP1, YWHAB, CNKSR2, OAS2, HMG20A, KIF5A, ADRA2A, OGFOD1, ASPA, PLSCR3, GPR35, CRLF2, MLPH

Decreased expression (42):
SYNGR3, NELFE, ARIH2, CD14, CD163, PER3, SP140L, MARK3, B9D2, PAICS, NME1, ARAP2, OXCT1, BTBD3, ACKR3, CTDSP2, CASP7, ETF1, SLC1A6, DIS3, VSIG4, TMX2, MERTK, ZNF83, RPL41,
BAD, CSF1R, PSMB4, MLLT3, FASLG, BEX3, ITGAV, TOX, IL18R1, NDST4, RPS10, TBC1D22A, SNRPA1, DYNC1I1, SLC28A3, ARID5A, FAT2
